Organism: Homo sapiens
Source: Enrichr library LINCS L1000 Chem Pert
Set type: genes differentially expressed after treatment with a drug or compound
Resource: https://clue.io/

Up-regulated or higher (152):
ACKR3, ADIRF, AHNAK2, AKR1C3, ANXA4, ANXA9, AOPEP, APOD, AQP1, ARHGEF3, ASPN, ASS1, ATF3, ATP1A2, BBS1, BEX1, BTG2, C1RL, C3, CAPN1, CBLB, CCN2, CCN3, CCND2, CD93,
CDKN1A, CELF2, CFB, CFD, CITED2, CKB, COL21A1, CRABP2, CRYAB, CTSA, DDR1, DECR1, DES, EFHC1, EFNA1, EPHX1, F13A1, FAXDC2, FDXR, FEZ1, FILIP1L, FKBP1B, FOSB, GJA1, GPC4,
GPM6B, GPRC5B, GSN, H2AC6, H2BC5, HCFC1R1, HLA-DRA, HMGN3, IGFBP5, IRF9, ISG15, ISYNA1, JUN, KLHL24, KRT19, LGALS3BP, MAGED2, MAN1A1, MATN2, MEF2C, METRN, MGP, MINDY1, MS4A6A, MSLN,
MTMR11, MTSS1, MUC1, MVP, MXRA5, NCAM1, NDRG1, NOL3, NRCAM, NUPR1, OBSL1, OLFML2A, ORAI3, OSBPL9, OSR2, PBX1, PBXIP1, PCP4, PDCD4, PDGFC, PDGFD, PHYH, PIK3C2B, PIK3IP1, PIK3R1,
PLAAT4, PLAGL1, PLCB1, PLPP1, PNRC1, POLD4, PPP1R13B, PROM1, PRUNE2, PYCARD, PYGL, RARRES1, RARRES2, REEP1, RETREG1, ROGDI, SAT1, SCNN1A, SCRG1, SELENBP1, SERPINF1, SH3BGRL, SLC7A7, SMARCD3, SOX2,
SPON2, SPP1, ST6GALNAC2, STON1, SULF1, SULT1A1, SULT1A2, SYNPO, THBS2, TM7SF2, TMEM135, TMT1A, TNFSF10, TNNC1, TNNT1, TNS3, TP53I3, TPD52L1, TPP1, TPPP3, TRIM22, TSPAN7, VAV3, VCAN, VPS13C,
WFDC2, YPEL5

Down-regulated or lower (104):
ACTN1, ANP32E, AURKA, BIRC5, CBFB, CCNA2, CCND1, CCNF, CCT5, CD24, CDC25A, CDC6, CDCA4, CDK1, CEMIP2, CENPU, CHEK2, COL4A1, COL4A2, CXCL1, DDX21, DKC1, DKK1, DTL, DUSP2,
DUSP4, DUSP6, EIF2S1, EIF4E, EIF4EBP1, FABP5, FASN, FCN1, FEN1, FOSL1, GAL, GINS2, HMGB2, HNRNPAB, HSP90AA1, HSPA1A, HSPH1, IER3, IGFBP3, ITGA6, ITGB5, KIF18B, LIF, LIG1, MAK16,
MAP2K3, MCM10, MCM2, MCM3, MCM4, MCM5, MELK, MGLL, MTCL1, MTHFD2, MYBL1, MYO1B, NOLC1, NOP16, NT5E, NUSAP1, PAICS, PBK, PDLIM5, PHLDA1, PHLDA2, PLAUR, PMAIP1, PNP, POLE2,
POLR1G, PPAT, PPIF, QDPR, RFC2, RRM2, RRS1, RUNX3, S100A2, SLC20A1, SLCO4A1, SPRY2, SPRY4, SRM, SRSF7, STX1A, TCL1A, TM4SF1, TMPO, TNC, TRAC, TRBC1, TRIP13, TSPAN5, UAP1,
UBE2C, UCK2, YRDC, ZWINT

Set: LJP006 A375 24H-AS-605240-0.37
